# NFYA SIRNA HCT116 HUMAN GSE56788 RNASEQ DOWN

Organism: Homo sapiens
Source: ChEA3 benchmark signatures
Content: genes that go down after a single transcription factor is knocked out, knocked down or overexpressed (GEO study)

Genes (201):
ABCE1, ACSL3, ACTB, ACTN1, ACTN4, ADI1, AHNAK, AKAP12, ALDH1A3, ALDH7A1, ANKRD11, ANXA2, ANXA3, ARF6, ASNS, ATF4, ATP1A1, ATP5F1B, ATRX, ATXN10, AZIN1, B4GALT5, BRD2, BZW2, CALR,
CALU, CANX, CAPN2, CARM1, CBX5, CCDC117, CCNB1, CCND1, CCT6A, CD44, CDC27, CDC42, CENPF, CFL1, CNN3, COX4I1, CRABP2, CTNND1, CYP24A1, DDIT4, DDR1, DDX17, DDX6, DEK, DHCR24,
DNAJA1, DNAJC8, DNMBP, DSG2, DST, EEF1A1, EEF1A2, EFHD2, EHF, EIF2S3, EIF4A2, EIF4B, EIF4G2, EIF6, ELF3, ELK3, ERMP1, ERRFI1, EZR, FAT1, FTL, FUS, G3BP1, GFPT1, GLUL,
HMGB1, HMGB2, HMGB3, HMGCS1, HMGN2, HNRNPA1, HNRNPA3, HNRNPH1, HNRNPUL1, HP1BP3, HSP90AA1, HSPD1, HSPE1, IFITM3, ILF2, IPO5, ITGB4, KIF5B, KPNB1, KRT18, KRT19, KRT8, LASP1, LDHB, LGALS3BP,
MAL2, MAP4K4, MDK, MKI67, MRFAP1, MT-ATP6, MT-CO1, MT-ND4, MT-ND4L, MTHFD1, MTHFD2, MTRNR2L1, MTRNR2L12, MTRNR2L8, MYO5C, MYOF, NACA, NARS1, NONO, NPM1, NUCKS1, NUCLEOLIN, NUP210, OGA, OSBPL8,
P4HB, PABPC1, PAPOLA, PDIA4, PHGDH, PHLDB2, PITPNB, PLAU, PLPP6, PLS3, PNRC2, PPIB, PPY, PRELID3B, PRKAR1A, PRMT1, PSAT1, PTMA, PTPRF, RAB14, RCN1, RHOA, ROCK2, RPL13A, RPL17,
RPL18A, RPL23, RPL3, RPL37A, RPL4, RPL5, RPL7, RPL7A, RPLP0, RPS18, RPS20, RPS23, RPS3A, RPS6, RPSA, RRM2, S100A6, SARS2, SEPTIN11, SET, SLC22A5, SLC25A6, SLC7A11, SMARCA5, SMURF2,
SORT1, SOX4, SOX9, SPCS3, SRP72, ST13, STC2, STT3A, STT3B, TIMP2, TJP1, TMPO, TMSB4X, TOMM20, TOP2A, TPM3, TRIOBP, TRUB1, TSN, TUBB2A, TUBB3, UQCRB, USP13, USP39, VEZF1,
WDR6
